Organism: Homo sapiens
Source: DSigDB
Evidence: expression signature from Connectivity Map microarrays

Down in HL60 cells (1):
- TCF7L2 (transcription factor 7 like 2)

Up in HL60 cells (5):
- RPS11 (ribosomal protein S11)
- RPL37A (ribosomal protein L37a)
- RPL27A (ribosomal protein L27a)
- PNPLA2 (patatin like domain 2, triacylglycerol lipase)
- RPL38 (ribosomal protein L38)

Down in PC3 cells (4):
ATM, GUSBP3, GUSBP9, LOC100653061

Compound: etamsylate
